# CPD002 PC3 6H-gliclazide-10.0

Organism: Homo sapiens
Source: Enrichr library LINCS L1000 Chem Pert
Set type: genes differentially expressed after treatment with a drug or compound
Resource: https://clue.io/

Up-regulated or higher (56):
- ACTG1 (actin gamma 1)
- AGK (acylglycerol kinase)
- ALDH1A2 (aldehyde dehydrogenase 1 family member A2)
- ALDH7A1 (aldehyde dehydrogenase 7 family member A1)
- ANAPC5 (anaphase promoting complex subunit 5)
- ATP2C1 (ATPase secretory pathway Ca2+ transporting 1)
- BECN1 (beclin 1)
- BRD3OS (BRD3 opposite strand)
- CALY (calcyon neuron specific vesicular protein)
- CAPN6 (calpain 6)
- CEP170 (centrosomal protein 170)
- CHIC2 (cysteine rich hydrophobic domain 2)
- CHN2 (chimerin 2)
- CHRNA5 (cholinergic receptor nicotinic alpha 5 subunit)
- CMAS (cytidine monophosphate N-acetylneuraminic acid synthetase)
- COPS8 (COP9 signalosome subunit 8)
- CTSL (cathepsin L)
- DDR1 (discoidin domain receptor tyrosine kinase 1)
- DTNA (dystrobrevin alpha)
- DUSP7 (dual specificity phosphatase 7)
- ETF1 (eukaryotic translation termination factor 1)
- FEZ2 (fasciculation and elongation protein zeta 2)
- FGA (fibrinogen alpha chain)
- GBE1 (1,4-alpha-glucan branching enzyme 1)
- GPAA1 (glycosylphosphatidylinositol anchor attachment 1)
- HAVCR1 (hepatitis A virus cellular receptor 1)
- ID4 (inhibitor of DNA binding 4)
- IL6ST (interleukin 6 cytokine family signal transducer)
- IQCH (IQ motif containing H)
- ISG20L2 (interferon stimulated exonuclease gene 20 like 2)
- LEPR (leptin receptor)
- LHX1 (LIM homeobox 1)
- LMAN1 (lectin, mannose binding 1)
- LMO4 (LIM domain only 4)
- LSM14A (LSM14A mRNA processing body assembly factor)
- MARS1 (methionyl-tRNA synthetase 1)
- NPAS2 (neuronal PAS domain protein 2)
- NPHP4 (nephrocystin 4)
- NR3C1 (nuclear receptor subfamily 3 group C member 1)
- NR4A3 (nuclear receptor subfamily 4 group A member 3)
- PIK3R4 (phosphoinositide-3-kinase regulatory subunit 4)
- PPIA (peptidylprolyl isomerase A)
- PPID (peptidylprolyl isomerase D)
- PPP1CA (protein phosphatase 1 catalytic subunit alpha)
- PRR5 (proline rich 5)
- PTPN13 (protein tyrosine phosphatase non-receptor type 13)
- RAP1GAP (RAP1 GTPase activating protein)
- RPS16 (ribosomal protein S16)
- TAF6 (TATA-box binding protein associated factor 6)
- TAX1BP1 (Tax1 binding protein 1)
- TEX41 (testis expressed 41)
- TXNRD1 (thioredoxin reductase 1)
- WASHC4 (WASH complex subunit 4)
- XRCC4 (X-ray repair cross complementing 4)
- ZFAND5 (zinc finger AN1-type containing 5)
- ZNF10 (zinc finger protein 10)

Down-regulated or lower (41):
- ANKRD2 (ankyrin repeat domain 2)
- CHD7 (chromodomain helicase DNA binding protein 7)
- SMG7-AS1 (SMG7 antisense RNA 1)
- DNAJC9 (DnaJ heat shock protein family (Hsp40) member C9)
- ANXA11 (annexin A11)
- CARTPT (CART prepropeptide)
- ERBB3 (erb-b2 receptor tyrosine kinase 3)
- GUSBP11 (GUSB pseudogene 11)
- PAK4 (p21 (RAC1) activated kinase 4)
- BRCA2 (BRCA2 DNA repair associated)
- PPIA (peptidylprolyl isomerase A)
- EIF2S2 (eukaryotic translation initiation factor 2 subunit beta)
- PLS3 (plastin 3)
- ZSCAN18 (zinc finger and SCAN domain containing 18)
- ADD3 (adducin 3)
- SSTR3 (somatostatin receptor 3)
- H4C4 (H4 clustered histone 4)
- DDX19A (DEAD-box helicase 19A)
- AP3S2 (adaptor related protein complex 3 subunit sigma 2)
- NISCH (nischarin)
- APOC4 (apolipoprotein C4)
- ANXA2P2 (annexin A2 pseudogene 2)
- AQP1 (aquaporin 1 (Colton blood group))
- SOX11 (SRY-box transcription factor 11)
- TRAPPC3 (trafficking protein particle complex subunit 3)
- ZSCAN2 (zinc finger and SCAN domain containing 2)
- RPL18 (ribosomal protein L18)
- RAB27A (RAB27A, member RAS oncogene family)
- GDI2 (GDP dissociation inhibitor 2)
- CD55 (CD55 molecule (Cromer blood group))
- NQO2 (N-ribosyldihydronicotinamide:quinone dehydrogenase 2)
- ASGR2 (asialoglycoprotein receptor 2)
- REX1BD (required for excision 1-B domain containing)
- HAT1 (histone acetyltransferase 1)
- ADCY2 (adenylate cyclase 2)
- GFAP (glial fibrillary acidic protein)
- RECK (reversion inducing cysteine rich protein with kazal motifs)
- BAD (BCL2 associated agonist of cell death)
- PLP1 (proteolipid protein 1)
- PLXNA1 (plexin A1)
- DHRS7 (dehydrogenase/reductase 7)
